Set: HD Markers In iPSCs GSE74201
Species: Mus musculus
Database: Enrichr library HDSigDB Mouse 2021
Study: GSE74201
Set type: gene signatures collected for Huntington's disease research
Resource: https://www.hdinhd.org/

Genes (126):
Fgfbp3, Fam89a, Gask1b, Kcnip3, Tex101, Dkk1, Itga8, Fn1, Zmat1, Erbb4, Cebpd, Grem1, Resp18, Fmo5, Aplnr, Zfhx4, Scg2, Spef2, Lhx2, Twist1, Btnl9, Sting1, Pcdh15, Itga11, Cped1,
Paqr6, Aqp1, Tubb1, Gbx2, Pros1, Fkbp11, Cdh5, Prtg, Fshr, Lox, Otos, Pdx1, Ccdc125, Tcim, Lgr5, Apoa1, Ccr1, Angpt2, Zbtb16, Chsy3, Cd93, Cyp1a1, Ggta1, Zap70, Kel,
Pcdhga3, Bmp2, Pcdha3, Ecm1, Nipal2, Azin2, B3galt2, Lrp2, Tbx15, Ccdc158, Gypa, Prss21, Dio3, Slitrk1, Fli1, Ccdc81, Slc25a45, Foxr1, Hormad1, Commd7, Dpy19l2, Pth2r, Bahcc1, Pde4d, Tecrl,
Insig1, Hapln1, Ager, Igf2, Ddr2, Scel, Foxc1, Cdkn2b, Lix1, Crhbp, Grhl3, Kcnj5, Sytl5, Vtn, Hpx, Myh1, Casp8, H2ac4, Fam187b, Tbx4, Golga2, Lrrn3, Pax8, Comt, Egflam,
Arid5b, Syt3, Esam, Acsm4, Col15a1, Spidr, Igf1, Arhgap24, Cyp1a2, Lef1, Mab21l2, Alpk2, Tfap2a, Gmpr, Pcdhb3, Myh13, Hoxb2, Fmod, Pcdhgb5, Dach1, Lypd6b, Cyp4b1, Tbx18, Slco2a1, Sh3rf2,
Ccn4
